Gene list: CACNB4
Species: Homo sapiens
Database: Harmonizome dataset LINCS L1000 CMAP CRISPR Knockout Consensus Signatures
Description: calcium channel, voltage-dependent, beta 4 subunit. This gene encodes a member of the beta subunit family of voltage-dependent calcium channel complex proteins. Calcium channels mediate the influx of calcium ions into the cell upon membrane polarization and consist of a complex of alpha-1, alpha-2/delta, beta, and gamma subunits in a 1:1:1:1 ratio. Various versions of each of these subunits exist, either expressed from similar genes or the result of alternative splicing. The protein encoded by this locus plays an important role in calcium channel function by modulating G protein inhibition, increasing peak calcium current, controlling the alpha-1 subunit membrane targeting and shifting the voltage dependence of activation and inactivation. Certain mutations in this gene have been associated with idiopathic generalized epilepsy (IGE) and juvenile myoclonic epilepsy (JME). Multiple transcript variants encoding different isoforms have been found for this gene. [provided by RefSeq, Mar 2009] (NCBI Entrez Gene Database, 785)
Link: https://ncbi.nlm.nih.gov/gene/785
Set type: gene perturbation
Association: gene-gene associations by differential expression of gene A following perturbation of gene B
Measurement: gene expression by L1000 assay

Increased expression (249):
RPS4Y1, CHAC1, LYN, NVL, DEGS1, S100A4, BPHL, WSB1, TPSAB1, JCHAIN, CSF2RB, MLPH, LGR5, P4HA1, MYBL1, TM7SF2, SERPINF1, AMIGO2, IL7R, COMP, RAPSN, PRKACB, EVI2A, NEDD9, AQP9,
CD320, BCHE, PLEK, IFI6, ADAM9, ALOX5, PRKAR2B, TGFBI, TSPAN8, APOC1, HAL, CNPY3, FCGR3B, TMEM158, CLIC5, THAP12, PTP4A2, ARHGAP15, ENPP4, AGR2, MXRA8, SKIC2, PTP4A1, EPHA4, CLEC7A,
FIS1, PECR, TDP2, CNN3, TFF3, PLK2, IRS2, TMC5, CCL20, TMEM63A, FST, CPA3, ASPN, LOXL1, TBC1D9, LRRC15, LSM5, CAPN3, PLXNC1, LBH, LTB, THBS1, GREM1, ATP8B1, EFNB2,
CTSK, PPP3CA, MMP12, TSPAN13, PLIN2, PLEKHB1, DACH1, PRP4K, QKI, MICALL2, FADS1, GUSB, CHI3L1, DMBT1, C6orf62, DCT, ITM2C, CYP39A1, FCGR2B, CCNL2, GLRX2, MDK, NPY1R, HAUS3, HSD17B12,
GPX1, RPA3, TARDBP, PDPK1, ITPR3, LUM, SDS, SPRY2, DKK3, FOXF2, IGFBP1, HINT1, ABCA5, SLC26A2, ITGA4, COL10A1, LXN, ANKRD11, SLC20A1, N4BP2L2, COL6A2, CXCL1, ITPRID2, TIMP3, PARM1,
PTPRN2, CDC5L, HOMER2, C2CD5, TRIB2, ZBTB20, LRP8, KRT20, RGS4, NCF4, IPO13, NFE2L3, LITAF, CXCL8, LST1, KDM5D, RORA, TYROBP, ADH1B, PLA2G7, LPAR1, HSD11B1, TMEM14B, EIF5A, FBXW12,
SCUBE2, RAB38, PRKCB, FBLN1, GGCT, MOK, CILP, ACTN1, SCGB1D2, RPS27L, LYPD1, OSBPL8, FUT8, COL9A2, GBE1, TCIM, FKBP11, ELOVL5, FRZB, PDIA3, DNASE1L2, CASP7, KCNS3, REC8, SCGB2A2,
CDC14B, METRN, NSUN5P1, ZNF281, MBL2, PCSK2, PYCARD, CHCHD7, GSAP, DHCR7, ENPP1, BCL2A1, YTHDF3, GALNT1, SLC38A4, STXBP6, ANKRD12, UCP2, CRLF1, ST3GAL5, CAMP, SLC38A2, EMP3, ABCA2, ITFG1,
PCDH9, AXL, UBE2V2, BIRC2, ACSL5, FZD6, CACNA2D2, RNASE1, TMEM260, LGALS13, ISYNA1, MERTK, H2AC6, POU2AF1, SYNJ2, BIRC3, PF4, EML3, CD48, KIF1A, PRRC2A, MICAL2, AVL9, FAM111A, OLFM4,
PMEL, COXFA4, ATP2B2, CLPX, H2AZ2, MARCKSL1, ROBO1, GNMT, FABP1, BANK1, COL5A2, NINJ2, BAD, CUTA, CLC, PID1, GGH, P2RY13, CALCA, MFAP2, PBLD, APOBEC3G, NFATC3, KRR1

Decreased expression (249):
XPO7, MAGEA3, KRT14, CSTA, SSBP2, KRT15, S100A8, S100A9, SPRR3, RHCG, FABP7, CLU, PTHLH, SFRP1, CRYBG1, ADAMTS5, ARHGEF3, SPINK2, SPRR1B, IL32, AKR1C3, MYOF, DEPP1, TNS1, MAP7,
PROM1, CRYAB, DEFB1, FHL1, SLC4A1, BBOX1, SELENOP, KRT6B, AKR1B10, HOPX, WNK1, KRT6A, MAGEA12, AQP1, S100A7, SPRR2B, MT1X, MAOB, PPL, KRT13, CXCL12, CRABP2, XIC, SPRR1A, ZNF185,
KRT18, SLC2A5, PDZK1, COG7, FMO1, CA2, PI3, S100A14, CPT1A, KRT5, CLCA2, LMO2, ABLIM1, TACSTD2, FGFR3, TRIM29, KRT17, FLI1, VCAN, PLCB1, WASF2, LAMA3, CA12, SASH1, KRT16,
FLT3, KLK10, LY6D, UQCRC2, NES, RBM38, DNTT, TM4SF1, PRDX1, CHGB, GABRP, PDGFD, BPGM, SLC2A1, SLC18A1, DSG3, SLPI, TRIB3, SCRG1, SIAH2, TMCC2, SPON1, RBPMS, IFI16, HACD1,
PLK1, CSRP2, RBKS, C3, RGCC, GYPC, ALDH1A2, EFHD1, B4GALT5, HOXC6, ASXL2, IMPA2, SGCE, ALDH1A1, LASP1, TBC1D1, SPRED2, ACTG2, ZBED2, TMOD1, AGPS, VWF, AMDHD2, AREG, PIM1,
CAPNS1, SLC22A5, KYNU, RGS5, EGR2, PEG10, JAM2, EDN3, SPINK5, AGT, STC1, CLDN10, CH25H, GSTP1, PSCA, GBP2, GASK1B, AKAP12, FGFBP1, TRIP10, UBE2H, AK4, SERPINB2, HSPB8, IGLL1,
ZFP36L2, CRNN, MYBPC1, KIT, KLF4, TRPS1, DES, S100A10, KCNJ16, NCOA3, MAL, PODXL, LPP, COQ8A, ACTB, PAPSS2, CX3CL1, ZFP36, ADGRE1, PDE8B, EMX2, SLC22A4, HMGCS2, ERG, TFF1,
ALAS2, COL15A1, KCTD9, TSPAN5, GNA13, EPB42, PFN2, GALNT14, SLC39A14, RCAN1, TAL1, G6PD, RMND1, SERPINB3, ABCG2, SYNM, MT2A, CHEK1, PROCR, TNFRSF10B, ADCY3, HILPDA, NHERF1, ARG2, DLST,
HK1, MET, PCOLCE2, RAB5C, ETFB, EEF1A2, LRRC59, MAN1A1, ACVR1B, CALML3, PFKFB3, YES1, MED6, NIBAN1, PXDN, AHCYL1, RFTN1, NOLC1, DOK5, SEPTIN9, SLN, IL6ST, DMTN, FXYD5, KLK11,
CLCN3, IRF8, LYPD3, IL15RA, F13A1, PRNP, CYP27B1, HIPK3, CNN1, WIPI1, PPP2R2B, KLK7, MRC2, IQCK, CDIPT, ITM2A, MVP, PDE2A, PRMT1, MAGEA1, SERPINB4, LPIN1, ATP6AP1, TNFAIP3
